# menadione mus musculus gpl1261 gse23725 chdir

Organism: Mus musculus
Source: Enrichr library Drug Perturbations from GEO 2014
Set type: genes differentially expressed after treatment with a drug or compound
Resource: http://www.ncbi.nlm.nih.gov/geo/

Up-regulated or higher (388):
2410006H16Rik 4933411K05Rik Ablim1 Acaa2 Acta2 Actg1 Ahnak Akr1c14 Aldh9a1 Amhr2 Anapc5 Angpt2 Anxa1 Anxa3 Anxa5 Arhgap29 Arhgdia Arl6ip1 Arpc5 Arsb Arxes2 Atp2a2 Atp5f1c Atp5mf Atp5mk
Atp5pf Atp6ap2 Atxn7l3b B2m BC003965 Bc1 Bicc1 Btg4 Bzw1 C1qtnf12 C3 Calm1 Calm2 Capns1 Ccnl2 Cd302 Cd68 Cd74 Cdc42 Cdk16 Cert1 Chrac1 Cklf Cks1b Cks2
Clk1 Cnih1 Col1a1 Col1a2 Col6a3 Cops5 Cox20 Cox5b Cox6b2 Cox7a2 Cox7c Coxfa4 Creg1 Crtap Cst12 Cst3 Ctdsp2 Ctsb Ctsc Ctsd Cyb5a Dars1 Dbi Dcaf12l1 Dcpp3
Ddx5 Dio2 Dmac1 Dnajc15 Dppa5a Dstn Dtymk Dynll1 Dynlt1a Dynlt1b Ech1 Eef1d Lbp Eid1 Eif2s2 Eif3e Eif3m Eif4a1 Eif5a Elmod2 Elobl Emc2 Fap Fbln1 Fbxw24
Fcgr2b Fkbp1a Fkbp7 Foxl2os Ftl1 Ftl2-ps Fundc1 Fundc2 Fus Gabarap Gapdh Gas5 Gatm Gbp2 Gdf9 Gdi2 Gja1 Glo1 Gls Glt8d1 Gm10221 Gm10269 Gm14295 Gm17669 Gm19494
Gm2710 Gm4076 Gm4596 Gm5805 Gm6402 Gm8894 Gnb4 Gng10 Gpc3 Gpm6b Grb14 Grn Gstm2 Gstp1 Gucy1a1 H1f0 H2az1 H3f3a H3f3b Hadh Hadhb Hexb Hmgb1 Hmgb2 Hmgcs2
Hmgn1 Hnrnpa3 Hnrnpk Hpf1 Hpgd Hsbp1 Hsd17b11 Hsp90aa1 Hsp90ab1 Hsp90b1 Hspa5 Hspe1 Htra1 Idh3g Ids Ifi30 Igf1 Igfbp5 Ildr2 Immp1l Isoc1 Itga6 Itm2a Itm2b Ivns1abp
Kdelr2 Lama2 Lamp2 Lamtor5 Laptm4a Laptm4b Ldhb Lgals2 Lilrb4a Lipa LOC100045866 LOC100505088 LOC100861668 LOC630855 Lpl Lrat Lrrc17 Lsm3 Luc7l2 Lum Lyz2 M6pr Mad2l1 Man1a Mapre1
Marcks Mcm4 Mcm6 Mcts1 Mdh1 Mdk Meg3 Mest Mfap4 Mgp Mgst1 Micos10 Micu2 Mid1ip1 Mpc1 Pfn2 Mpeg1 Mrpl13 Mrpl30 Mrpl42 Ms4a7 Mt1 Mt2 Psap Mtcp1 Mtpn
Myh9 Myl9 Naalad2 Naca Nap1l1 Ndfip1 Ndn Ndufa5 Ndufb2 Ndufv2 Nedd4 Nfia Nme1 Nme2 Nop10 Npm1 Nrep Ntan1 Nucleolin Oga Ogn Oog1 Oosp1 Id3 Pabpc1
Padi6 Pcna Pcolce Pdcd4 Pdgfc Pdia3 Pgrmc1 Phgdh Phpt1 Pkd2l2 Plac8 Plagl1 Poglut3 Polr3k Ppic Prdx1 Prdx4 Psma1 Psma6 Psmb1 Psmb7 Psme1 Ptges3 Ptprd Pmp22
Rack1 Ranbp1 Rbm3 Rcn1 Rcn2 Rnaset2a Rnaset2b Rpl10 Rpl10a Rpl12 Rpl13 Rpl13a Rpl15 Rpl17-ps10 Rpl18 Rpl21 Rpl22 Rpl24 Rpl28 Rpl29 Rpl32 Rpl36al Rpl37a Rpl6 Rpl7
Rpl8 Rplp0 Rps10 Rps12 Rps13 Rps14 Rps15 Rps18 Rps2 Rps24 Rps3 Rps7 Rps8 Rras2 Rtraf Sap18 Cd36 Sdcbp Sec61g Selenop Sema3c Sema6d Serinc1 Serinc3 Serpina3a
Serpinb6a Serpinf1 Serpini1 Sesn3 Set Sh3bgrl Skp1 Slc25a4 Slc26a7 Slc40a1 Smim15 Snhg1 Snord22 Snrnp27 Snrpg Socs3 Sparc Sparcl1 Spcs1 Sptssa Srsf1 Srsf3 Srsf5 Srsf7 Ssbp1
St13 Sub1 Taf9 Tbca Tdrp Tenm4 Timm8a1 Tmed2 Tmem176a Tmem176b Tmem230 Tmsb10 Tmx4 Tomm20 Tra2b Trim2 Tsc22d1 Tspan14 Tspan3 Tspan7 Ttc3 Tyrobp Ube2d3 Ube2l3 Ugt1a1
Uqcr10 Uqcrh Vamp3 Vbp1 Vim Vkorc1 Ywhab Ywhaq Zbed3 Zfp706 Zp3 Zranb2

Down-regulated or lower (314):
1200016E24RIK, 2700079J08Rik, 5830462I19Rik, A130040M12Rik, Aars1, Abcb1b, Abhd4, Acly, Actb, Adprh, Ak1, Ak4, Akr1b1, Akr1b7, Akr1b8, Aldoa, Alyreffm10, Amfr, Ank, Ankrd11, Antxr2, Anxa6, Aplp1, Arhgdia, Arid1a,
Armcx2, Armcx3, Atp6v0b, Atp8b2, Atxn2, AW555464, Axl, BC094435, Bfsp1, Bhlhe40, Bltp2, Bms1, Bnip3, Bptf, Brd4, C78997, Ca12, Ca2, Ca3, Cacna1h, Camk2n1, Ccl19, Cct7, Cdkn1a, Cebpb,
Chka, Cited2, Clasp1, Clu, Cnn3, Col4a1, Col4a2, Colec11, Cox6a1, Csnk2a2, Csrp1, Ctbp1, Ctsh, Cttn, Cxcl1, Cxcl13, Cyb5b, Cyc1, Cyp11a1, Dctn2, Ddr1, Dlg1, Dnpep, Dusp1, Dvl1,
Dync1h1, E430024C06RIK, Egln3, Eif3b, Eif3d, Eif6, Elovl5, Enah, Enc1, Enpp2, Epas1, Ephx2, Ereg, Ergic3, Ero1a, Ets2, F2r, Fabp7, Fads1, Fasn, Fdft1, Fdx1, Fndc3b, Fosl2, Fzd1,
G3bp2, Gatad2a, Gcsh, Gem, Glg1, Gls, Gm13363, Gm14226, Gm19660, Gm4354, Gm6644, Gm867, Gng12, Golt1b, Got1, Gpi1, Gpx3, Greb1, Gsn, H1f2, H2-K1, Hdgf, Hdlbp, Hdc, Hif1a,
Higd1a, Hipk1, Hmga1b, Hs3st1, Hspa1b, Hspa8, Idh1, Ier3, Ifitm1, Ifitm3, Igf1r, Igfbp5, Ighm, Igkj1, Igkv6-23, Igsf3, Inha, Inhbb, Isyna1, Itgb5, Itm2c, Kdm7a, Kif5b, Klf9, Klhl25,
Kmt2b, Krt8, Ldha, Ldlr, Lgi2, LOC100044508, Loxl1, Loxl2, Lrp10, Lsm7, Ly6a, Macroh2a1, Malat1, Man2a1, Map2k1, Map3k4, Map4, Map4k4, Mat2a, Mcpt1, Mdh2, Mmd, Mmp14, Mmp2, Mmp3,
Morc2a, Mprip, Mpzl1, Mrap, Mrps6, Mtdh, Mxra8, Mylk, Nab1, Nav1, Ncor1, Ncor2, Ndrg2, Ndrg4, Ndufa13, Ndufv1, Nectin2, Nedd9, Nisch, Npepps, Nudc, Nupr1, Olfm1, P3h4, Pafah1b1,
Palld, Parp1, Pcsk5, Pdgfra, Pebp1, Penk, Pfkl, Pgam1, Pgk1, Pkm, Plk2, Plpp3, Pnma8b, Polrmt, Pom121, Prdx1, Preb, Prkar2b, Prmt2ip, Procr, Prpf19, Prpsap1, Prss35, Psmd2, Psmd4,
Ptgis, Raly, Rassf1, Rbm42, Rbms2, Rere, Cck, Rpl23, Rpl23a, Rpl39-ps1, Rps28, S100a4, S100a6, S100g, S1pr3, Saa3, Samd4, Samsn1, Sars1, Scara5, Sdc1, Sdc4, Sec14l1, Sfrp2, Sgk1,
Sh3bp5, Shmt2, Slc18a2, Slc23a2, Slc2a1, Slc2a3, Slc38a2, Slc39a7, Slc5a3, Slc6a6, Slc7a8, Slco4a1, Smad3, Smarca4, Soat1, Specc1l, Sppl3, Spred1, Sptan1, Srp68, Srrm2, Ssrp1, Star, Stat3, Stub1,
Stxbp1, Sumo2, Supt5, Tacc1, Tanc2, Tbc1d2b, Me1, Tfdp2, Tm4sf1, Tmem204, Tmem45a, Tmem86a, Tnip1, Tns3, Trank1, Trp53inp1, Trp53inp2, Tsc22d1, Tshz2, Tulp3, Uba1, Ubc, Ube3a, Ubr4, Ubr5,
Ucp2, Upk3b, Uqcc2, Usp3, Usp7, Vat1, Vegfa, Wdr26, Wnt4, Zfp503, Zfp622, Zmat3, Zmiz1, Zmynd8

Study: GSE23725
